Organism: Homo sapiens
Source: Enrichr library HDSigDB Human 2021
Set type: gene signatures collected for Huntington's disease research
Resource: https://www.hdinhd.org/

Genes (119):
PHKG1, ATP2B1, ATP5PO, CSPG5, PHACTR3, DDHD1, CLU, GLI3, GPR37L1, FAM13C, RGS6, TSPAN7, SLC1A2, TRPM3, SLC4A4, FRMD4A, PREX2, SPOCK3, SYNE1, PCYT2, CST3, ARHGAP26, PHLPP1, GPR158, TIMP3,
EPHB1, CD81, GRIN2C, TRPS1, GPC5, ARHGAP5, QKI, PTN, RORB, NXN, PLPP3, TTYH1, GPM6B, PLA2G7, SPAG5, FNBP1, VEGFA, ADCY5, MMD2, LUZP2, XYLT1, PDE10A, ZEB1, PRDX6, MSMO1,
CPEB4, MFGE8, APOE, MSI2, F3, HIVEP3, PHACTR1, NCAM1, FJX1, S1PR1, EDNRB, CADM1, MERTK, PCP4, GRK3, TNFRSF19, PTPRZ1, APPL2, ADCY2, ADAM23, SASH1, IL18, FGFR2, B3GALT1, KCNMA1,
KIRREL3, RCAN2, ST3GAL4, SLCO1C1, EDA, CLMN, SCD, DCLK1, UGP2, SGIP1, PCDH7, EFR3B, SPTBN1, GJA1, CRLF3, HTRA1, LSAMP, GNAO1, PENK, ATP1B2, SCN4B, BCAN, GRM3, AUTS2, NWD1,
SPARCL1, MACF1, DTNA, NTSR2, CPE, ATP1A2, IGSF8, PTPRT, NRXN1, PPP3CA, CKB, NTM, WDR17, ANK2, FARP1, IGFBP5, RGS20, SFXN5, MGAT5

Gene list: Genes Down-Regulated In Astrocytes Of R6/2 Vs WT PMID32681824
Study: PMID:32681824
